Set: RNPEPL1
Species: Homo sapiens
Database: Harmonizome dataset CM4AI KOLF21J CRISPRi Gene Perturbation Atlas
Description: arginyl aminopeptidase (aminopeptidase B)-like 1.  (NCBI Entrez Gene Database, 57140)
Set type: gene perturbation
Association: gene-gene perturbation associations by differential expression of gene A following perturbation of gene B
Measurement: gene expression by RNA-seq

Increased expression (208):
FBXO40, ATP13A5, PRODH2, MILR1, GRXCR2, UMOD, NRAP, OR10A6, SLC25A47, DSG3, TSGA13, CD19, HBA2, MS4A6E, HLF, RHOXF2B, TNFRSF13B, CEMP1, GPR52, SCN2B, OR8A1, SIGLEC1, ADAD2, OR51T1, PTK6,
OXT, BHMT2, QRSL1, BMP5, SP6, STEAP4, PNLDC1, HBB, SPINK13, CA6, TCAF2, TRPV6, TPSD1, PTGER3, TTLL2, TRIM42, SOWAHB, NPIPA3, SLC10A2, LOC128125816, MCHR1, ACER1, DNAAF1, PROX2, NEURL3,
IFIT1B, ASB9, ASB4, SLC7A13, VSIR, HTD2, CIMIP7, SPEGNB, PRR20G, RHEX, CLEC20A, FREY1, CGB3, SLURP2, GC, HTR3B, GATA3, LYLDT1, SLAMF6, TLR4, LRIT3, CD79A, MAGEB1, PTPRC, SECTM1,
KCNT1, GJD2, CDSN, SYT15, GPR132, TAS1R1, STARD6, PGA5, C6, LRRC3C, CELA2A, CD300LG, THTPA, PCDHGA1, EPS15L1, PYHIN1, MTUS1, OR3A1, HSPB3, ZNF679, AGRP, ALOX5AP, TEX12, KLK2, C9orf50,
HK3, SUN3, MAGEA2B, LRRC46, CST7, ARR3, QNG1, KCNA6, CPSF4L, UBE3C, OR56A4, CT55, ADAM2, TPSB2, SPATA4, CGB2, HBE1, KCNK4, HLA-DQA2, CHRM1, GSC2, KRTAP8-1, MMP10, KRT40, LGALS12,
CEACAM20, PHGR1, IGIP, TYR, PLA2G2C, DRC1, ANXA2R, GOLGA8M, GSDMA, LRTM2, IFNE, SHOX2, MAGED4B, APOL3, B4GALNT1, ITPKA, OTOP2, INSM1, CTSE, DAW1, CD8A, RTN4RL1, MOS, MAGEA12, TMPRSS12,
PCDHGB3, OTUD6B, COG1, INTS6, CRCP, C4orf33, TRMU, SOX6, DBF4, CTSD, HLTF, TEAD4, SAMD12, DNAJB6, ZNF563, C19orf84, ADAM33, POU5F1B, CDK5, NELFA, VN1R1, UBE2A, TAPT1, H2AZ2, RCE1,
NR3C2, ABCA4, DQX1, CHRND, RAD51, TDRKH, TNFSF13, DAB2IP, PTGR1, EFNA5, GRM5, GPM6B, BMP6, RABL2B, DNAAF2, BCL11A, NAT14, ZNF687, PHLDA1, NR4A2, PIGN, MVB12A, VPS37B, TP53I11, CYP3A7,
CLGN, SYT6, PRPSAP1, CEP295, SYNCRIP, DLL3, RCC2, RAD18

Decreased expression (98):
- S100A11 (S100 calcium binding protein A11)
- ACTL8 (actin like 8)
- FPR3 (formyl peptide receptor 3)
- GRHL3 (grainyhead like transcription factor 3)
- RORC (RAR related orphan receptor C)
- VIPAS39 (VPS33B interacting protein, apical-basolateral polarity regulator, spe-39 homolog)
- PON3 (paraoxonase 3)
- PTH2 (parathyroid hormone 2)
- SCNN1G (sodium channel epithelial 1 subunit gamma)
- CSE1L (chromosome segregation 1 like)
- SUSD6 (sushi domain containing 6)
- CRYGN (crystallin gamma N)
- PEX26 (peroxisomal biogenesis factor 26)
- SPHK1 (sphingosine kinase 1)
- MMP19 (matrix metallopeptidase 19)
- SPAG8 (sperm associated antigen 8)
- ZNF835 (zinc finger protein 835)
- PAK4 (p21 (RAC1) activated kinase 4)
- SLC17A6 (solute carrier family 17 member 6)
- ZC3H11C (zinc finger CCCH-type containing 11C)
- KIF1C-AS1 (KIF1C antisense RNA 1)
- DPH5 (diphthamide biosynthesis 5)
- SPAAR (small regulatory polypeptide of amino acid response)
- H4C12 (H4 clustered histone 12)
- HLA-DOB (major histocompatibility complex, class II, DO beta)
- EIF2S3B (eukaryotic translation initiation factor 2 subunit gamma B)
- LRRK2 (leucine rich repeat kinase 2)
- TLR7 (toll like receptor 7)
- TMEM116 (transmembrane protein 116)
- TMPRSS3 (transmembrane serine protease 3)
- AZIN2 (antizyme inhibitor 2)
- TNFRSF21 (TNF receptor superfamily member 21)
- GPX7 (glutathione peroxidase 7)
- HELZ2 (helicase with zinc finger 2)
- IPCEF1 (interaction protein for cytohesin exchange factors 1)
- DORIP1 (dopamine receptor interacting protein 1)
- SERPINF1 (serpin family F member 1)
- TMEM205 (transmembrane protein 205)
- IL20RB (interleukin 20 receptor subunit beta)
- CAPN13 (calpain 13)
- SKIC2 (SKI2 subunit of superkiller complex)
- VWC2L (von Willebrand factor C domain containing 2 like)
- PRSS53 (serine protease 53)
- FNDC11 (fibronectin type III domain containing 11)
- KIF26B (kinesin family member 26B)
- HDGFL2 (HDGF like 2)
- SPRING1 (SREBF pathway regulator in golgi 1)
- TBC1D14 (TBC1 domain family member 14)
- SAAL1 (serum amyloid A like 1)
- SLC12A7 (solute carrier family 12 member 7)
- EID3 (EP300 interacting inhibitor of differentiation 3)
- FBXW9 (F-box and WD repeat domain containing 9)
- CHURC1 (churchill domain containing 1)
- PDE4C (phosphodiesterase 4C)
- PHF21A (PHD finger protein 21A)
- NEO1 (neogenin 1)
- SHOX (SHOX homeobox)
- IL17RC (interleukin 17 receptor C)
- RBM44 (RNA binding motif protein 44)
- PPP1R35 (protein phosphatase 1 regulatory subunit 35)
- YBX2 (Y-box binding protein 2)
- NLRC4 (NLR family CARD domain containing 4)
- KCNRG (potassium channel regulator)
- MATCAP2 (microtubule associated tyrosine carboxypeptidase 2)
- NACAD (NAC alpha domain containing)
- DIDO1 (death inducer-obliterator 1)
- ZCCHC9 (zinc finger CCHC-type containing 9)
- FBRS (fibrosin)
- ZNG1F (Zn regulated GTPase metalloprotein activator 1F)
- KPNB1 (karyopherin subunit beta 1)
- MED22 (mediator complex subunit 22)
- MANBAL (mannosidase beta like)
- PRICKLE3 (prickle planar cell polarity protein 3)
- TRPV2 (transient receptor potential cation channel subfamily V member 2)
- CAVIN1 (caveolae associated protein 1)
- DRG1 (developmentally regulated GTP binding protein 1)
- TUBB2A (tubulin beta 2A class IIa)
- SPRYD7 (SPRY domain containing 7)
- ADAM20 (ADAM metallopeptidase domain 20)
- FRMD8 (FERM domain containing 8)
- SMIM10L2B (small integral membrane protein 10 like 2B)
- RAB25 (RAB25, member RAS oncogene family)
- KBTBD12 (kelch repeat and BTB domain containing 12)
- NDNF (neuron derived neurotrophic factor)
- PIRT (phosphoinositide interacting regulator of transient receptor potential channels)
- TMEM81 (transmembrane protein 81)
- GPRIN1 (G protein regulated inducer of neurite outgrowth 1)
- ZFYVE26 (zinc finger FYVE-type containing 26)
- TCF12 (transcription factor 12)
- GANC (glucosidase alpha, neutral C)
- BCAS3 (BCAS3 microtubule associated cell migration factor)
- OLIG1 (oligodendrocyte transcription factor 1)
- TRPC4 (transient receptor potential cation channel subfamily C member 4)
- PYGL (glycogen phosphorylase L)
- QPCT (glutaminyl-peptide cyclotransferase)
- IKBIP (IKBKB interacting protein)
- CDCA7 (cell division cycle associated 7)
- VWF (von Willebrand factor)
